Organism: Homo sapiens
Source: Harmonizome dataset Tahoe Therapeutics Tahoe 100M Perturbation Atlas
Set type: drug perturbation
Association: gene-drug perturbation associations by differential expression of gene following drug perturbation
Measurement: gene expression by RNA-seq

Increased expression (100):
DTNA LOC112694756 NUP58 EPB41L2 ADAM9 HSPA8 TSC22D2 WDR45B WDR43 SRRM2 ERO1A ENKUR PRRC2A PUM2 GLS2 UBR5 RAB3GAP1 ACTG1 CORO1C MARCHF6 KDM3A PSMD14 OGT WSB1 PSME4
KMT2C TRIO ATP13A3 SPAG9 BTAF1 EIF3E PNISR RLF RNF145 RABGEF1 IRS2 ELL2 TRA2A PPFIA1 PICALM CFAP251 APP CHD1 USP36 TLE4 CXCL8 MALT1 RBM26 TEAD1 PPP2R2A
PAWR CASC3 EEF2 ANXA2 MAP4K3 CDC73 RAB6A RASA2 YTHDC1 CMSS1 TFRC HOOK2 WAC STRN3 CUL3 USP15 PUM1 MCTP1 SCAF8 NUP153 ARID1A MED13 EIF3H YTHDF3 NCKAP1
RBM33 USP3 DYRK1A HDAC3 FGFR1 TAF4B CD109 EEF1A1 ETNK1 PPP6R3 EIF3A EPG5 MIMS1 TRIM33 TRPC4AP VEZT CNOT4 USP24 TFG PPP1R12A EIF3B LUC7L3 PRRC2C SLC25A26 RAB8B

Decreased expression (100):
VIM, GAPDH, GPC6, AKAP12, TMSB10, PRKG1, PLEKHA5, ASPH, EGR1, PABPC1, ALCAM, PTMA, NALF1, PDE4D, RPS6, PKM, POTEF, CD44, SLC8A1, PTPRG, HSP90AA1, TPM4, LIMS1, CDH13, TPT1,
FOXP1, IMMP2L, KCNMA1, PHACTR1, IFIT2, MAML2, RIGI, EXT1, SAMD3, AHNAK, LDHA, EFNA5, HMGA1, AGAP1, RNF213, PTK2, MMP12, NAV1, KIAA1217, PITPNC1, STAT1, KIAA1549L, HMGA2, PLCB1, TBC1D5,
MAP1B, CDK6, ACTR2, MCL1, BRIP1, SERPINE1, ITGA6, PHLDA1, DPYD, ENO1, ABL2, VCL, NAP1L1, EMP1, PTPRD, SDCCAG8, CTSB, BPTF, NUCKS1, RBMS1, CALM1, SLC38A2, SIPA1L1, TNNC1, RPLP0,
ANK3, EIF2AK2, NRP2, JUN, YWHAB, LPP, TANC2, RAD51B, NAMPT, SCD, FNDC3B, RPS24, ATXN1, ZBTB20, VCAN, IGF1R, MSN, MBD5, PTPRK, MAP3K20, EIF4G2, IFI16, LOC102724023, SPARC, NTM

Gene set: Abiraterone acetate_LOX-IMVI
Abiraterone acetate perturbation in LOX-IMVI cell line (Tahoe Therapeutics)
